SD-6-035-B1
Homo sapiens, Enrichr library LINCS L1000 Chem Pert Consensus Sigs

Set type: genes differentially expressed after treatment with a drug or compound
Resource: https://maayanlab.cloud/sigcom-lincs/#/Download

Up-regulated or higher (243):
ABCC10, ABHD3, ABHD4, ACACA, ACSL3, ACTA1, ACTB, ACTC1, ACTN2, ADAP1, AFP, AGR2, AHSA1, AK4, AKR1C1, AKR1C2, AKR1C3, ALDH1A1, ALDH5A1, ANKRD10, APOBEC3A, ARHGAP44, ATF4, ATP6V1D, BIK,
BSG, C3, CA3, CAP2, CAPG, CASP2, CASQ2, CCDC86, CD27, CD79A, CD99, CDC34, CDH1, CDK2AP2, CEBPB, CFB, CKB, CKM, CKMT2, COCH, COL15A1, COL4A5, COL4A6, COL5A2, COQ8A,
CPS1, CSRP3, CTNNB1, CTSH, CTSZ, CUX1, CXCL10, CXCL11, CXCL13, CXCL9, CYP11B1, CYP1B1, DCLK1, DENND4C, DEPTOR, DHCR7, DKK1, DLG5, DLK1, DNAJB6, EFR3A, EIF2AK1, EIF2S2, EIF2S3, EIF5A,
ELOVL5, ERH, F3, F5, FASN, FBXO11, FGG, FIS1, FOXA1, FOXO1, FTH1, FUCA1, FZD5, G6PD, GALNT12, GASK1B, GBP1, GMPR, GNAS, GPNMB, GPRC5B, GPX4, GREB1, GRN, GSTP1,
GYG2, HACD1, HERPUD1, HMGCS1, HNRNPH1, HSPB3, HSPB7, HSPG2, HSPH1, IDH1, IDO1, IFITM1, IFRD1, IGF2BP3, IGSF1, IKZF1, IRS1, IRS2, ISG20, ITGB1BP1, KCNE4, KLHL41, KLK2, KRT18, LCP1,
LDB3, LEF1, LGALS3BP, LGR5, LOX, LRIF1, LRIG1, LRRC2, LSS, LTF, LYST, MAOA, MAP3K7CL, MB, ME1, MEIS2, MICAL2, MKNK2, MLPH, MME, MS4A1, MSMB, MSX1, MUC5B, MYBPC1,
MYL1, MYL2, MYL4, MYO5C, MYOF, MYOT, MYOZ2, NEFH, NELL2, NRXN3, NUDT15, NUPR1, OPHN1, ORC1, PCK2, PCP4, PDIA4, PEG3, PGC, PHACTR2, PHKA1, PIM2, PLAG1, PLAGL2, POLR2E,
POLR2J, POU2AF1, PPFIA1, PRAME, PRDX1, PRSS8, PSAT1, RCBTB1, RDH11, RELB, RETREG1, RNF6, RNH1, RREB1, SAR1B, SCD, SCUBE2, SELENOP, SERINC5, SERPINA1, SHTN1, SIAH2, SIRT3, SLC16A1, SLC26A3,
SLC3A2, SLC7A11, SLC7A5, SLCO1B3, SMARCA1, SMPX, SNX5, SORD, SOX17, SPINT2, SPOCK1, SRC, STC2, SYBU, TARP, TBC1D9, TBL1X, TESC, TGIF1, TGM2, TLK2, TM7SF2, TMC5, TMEM255A, TNNC1,
TNNC2, TNNI3, TNNT1, TRA2A, TRMT2B, TTC39A, TTN, UCP2, UQCR11, VEGFA, VPREB3, VSNL1, WFDC2, ZBTB18, ZNF107, ZNF117, ZNF589, ZNF652

Down-regulated or lower (249):
ABCB1, ACAT1, ADAMTS1, ADARB1, ADGRG6, ADIRF, AKR7A3, ALDH1A3, ALDOB, ALOX5AP, AMOTL2, ANXA1, AOPEP, AREG, ATF3, BBOX1, BICC1, CADM1, CALML3, CAP1, CASP4, CAST, CCL4, CCN1, CCNE2,
CD300A, CD59, CDC7, CDK6, CEACAM5, CEACAM6, CEP57, CHD1L, CLEC3B, CLIC4, CLTB, CNOT7, COPS7A, CRABP2, CRIP2, CRISP3, CRYAB, CST6, CTNND1, CTSC, CXADR, CXCL12, CXCL14, CXCL5, CXCL6,
CYTL1, DCN, DEFB1, DLC1, DNASE1L3, EFEMP1, EFNB2, EIF3D, EMP2, ENC1, ENDOD1, ENO1, EPN2, ETV5, EYA1, FABP4, FABP5, FCGBP, FEZ1, FKBP1B, FOS, FOSB, FSCN1, FXYD2, G0S2,
GALNT1, GALNT10, GAREM1, GAS1, GATM, GBA3, GLDC, GOLT1B, HBB, HOXC10, HSPA1A, HSPA2, ID1, IFNAR2, IGFBP4, IMPDH2, ITM2C, IVL, KCTD12, KHDRBS3, KLK6, KRAS, KRT14, KRT16, KRT23,
KRT5, KRT6A, KRT6B, LAMP5, LIMA1, LMNA, LPAR1, LXN, LY6D, LYPD1, LYPD3, LYRM1, LYVE1, MAGI2, MAL, MCAM, MCOLN1, MGLL, MGP, MMD, MMP7, MT1E, MT1F, MT1H, MT1HL1,
MT1M, MT1X, MYCN, MYH11, NDN, NDRG1, NDRG2, NETO2, NMRK1, NMU, NR2F2, OGDHL, OLIG2, OPN3, PAPSS2, PCSK1N, PCYOX1L, PDGFRA, PDLIM2, PDLIM4, PDZK1IP1, PI3, PKP1, PLAC8, PLAT,
PLAU, PLGRKT, PLLP, PMP22, PON2, PPP1R3C, PPP4R1, PRODH, PROM1, PRPS2, PRR7, PRSS3, PTGER2, PTGER4, PTX3, PWP1, PXMP2, RAB14, RAPGEF5, RARRES1, RBM34, RCAN1, RGL1, RHCG, RHOBTB3,
RHOC, RIPK4, RNASE1, RND3, RPA3, RPL39L, S100A2, S100A7, S100A8, S100A9, SDC1, SERPINB2, SERPINB3, SERPINB4, SERPINB6, SIX2, SLC1A1, SLC22A17, SLC25A5, SLC39A8, SLC3A1, SLC4A4, SLURP1, SMAD7, SMAGP,
SNAI2, SORBS3, SOWAHC, SOX9, SPATA20, SPRR1A, SPRR1B, SPRR2B, SPRR3, SPRY4, SPTLC2, SRGN, STK17A, STN1, SUPV3L1, SYNPO, TACSTD2, TAGLN, TCN1, TFPI2, TIMP3, TM4SF1, TMEM45A, TNC, TOMM34,
TPBG, TRIB2, TRIM29, TRPV2, TSLIG3A, TSPAN12, TSPO, TUBB2A, TUBB6, TXN, UCHL3, VAMP8, VCAM1, VIM, VPS28, VSIG4, WSB1, XYLT1, YPEL1, ZBTB20, ZCCHC24, ZFAND1, ZSCAN18, ZWILCH
